Organism: Homo sapiens
Source: DSigDB
Evidence: expression signature from Connectivity Map microarrays

Down in PC3 cells (4):
- EEF1E1 (eukaryotic translation elongation factor 1 epsilon 1)
- ENO1 (enolase 1)
- IER3IP1 (immediate early response 3 interacting protein 1)
- RAB2A (RAB2A, member RAS oncogene family)

Compound: levopropoxyphene
